Organism: Homo sapiens
Source: Enrichr library LINCS L1000 Chem Pert
Set type: genes differentially expressed after treatment with a drug or compound
Resource: https://clue.io/

Up-regulated or higher (42):
ADH5 APOE ASRGL1 BNC2 CD93 CDHR1 CYP2W1 DNAH6 DTL DUSP22 ERLIN1 FERMT2 GUF1 GYG2 GYS1 HSD17B11 INF2 ING1 LILRB3 LMO4 MAGOHB MAP2K2 MEIS3P1 MT1G MTMR7
NBR1 NCR3 PPP2R5D PRPF18 PRX PRY PTK2B RHAG SMC1A SNCA SRCAP STK10 STK38 TBC1D1 TRPM3 UBQLN2 USP14

Down-regulated or lower (43):
DUSP3 ARHGAP28 FLJ11292 CNOT4 SATB1 PLEKHH3 IKBKB IFNA2 ACTB ZC2HC1C CLCN7 C2CD2 DAXX CAPN3 CCL18 ADCY1 MYL9 FST ARL1 RPN1 PAFAH1B3 CDK16 CASP10 HROB LAGE3
PAGR1 CES3 OXCT1 LAMA3 CLEC7A TIMM17B EIF5A FGFR3 GUCY1A2 HADHB ATP6V1D HDGFL3 CA12 KIFBP ASGR1 BOP1 DUSP4 ATP8B4

Gene list: CPC013 MCF7 24H-BRD-K74133369-10.0
